MGS795 Murine age16wk gastr high fat diet RIP140 ko v WT E-BAIR-13
Mus musculus, Enrichr library SysMyo Muscle Gene Sets

Study: E-BAIR-13
Set type: genes differentially expressed in disease samples or models against controls
Resource: http://sys-myo.rhcloud.com/

Up-regulated or higher (166):
Krt18, Rgs2, Rab15, Hp, Tmem37, Resf1, Agpat3, Hadha, Hsdl2, Plekho1, Serpinb1a, Acadvl, RP23-281H4.12, Ackr3, Cds1, Cyp4v3, Mrpl39, Dhrs11, Tmem65, Slc25a20, Mt2, Snn, Mymk, Ppif, Igsf8,
Slc16a7, Plekhh1, Coq6, Chrnb1, Cpne2, Suclg2, Pon1, Col19a1, Alas1, Baiap2l1, Txn2, Mcm3ap, Kcnq4, Unc13c, Rab13, Galnt7, Prkar2b, Ldhb, Sh3kbp1, Mdfic, Psca, Got1, Sox4, Plin3, Plin5,
Enah, Hk1, Rmdn1, Sln, Coq5, Zfp827, Chst8, Cidea, Abi2, B3galt1, Zfp703, Myom3, Ca2, Tmprss13, Oxct1, Aspa, Atp13a3, Tubb6, Palmd, Camta1, Abhd17c, Tecta, Oxld1, Mgst1, 2310016D03Rik,
Uchl1, Klk1, Lclat1, Mcrip2, Mid1ip1, Myh3, Coq8a, Cxcl10, Chrna1, Sirt5, Phlda1, Myl4, Ccdc85a, Cpt2, Rrad, Trmt2b, H4c8, Amacr, Flot2, Acadl, Sh3d19, Aif1l, Kifc3, Ttc9, Zfp36l1,
4930512H18Rik, Runx1, Gadd45a, Stat5a, Tmem234, Atp1b4, Dach2, Parp4, Arc, Dgat2, Acaa2, Myog, Slc41a1, Nrip1, Rtn4ip1, Slc1a5, Slc60a1, Musk, Vav2, Hdac4, Lnx1, Eda2r, Wfs1, Kcng4, Cd36,
Pank1, Calml4, Nceh1, Hfe, Fhl2, Kcnk1, Coro6, Ripor2, Sacs, Cilp, Id2, Pnkd, Cebpa, Osbpl1a, Ak4, Thbs4, 2310001K24Rik, Atp1a1, Junb, Bltp3b, Coq10a, Trim16, Pthlh, Rras, Cdkn1a,
Akr1cl, Nrp1, Fxyd6, Pgm5, Klk1b5, Sbk1, St3gal5, Cox11, Fndc5, Decr1, Tmem176b, Mfap4, Slc38a10, Ankrd1, Nampt, Msl3
